# Role Pten B-All GSE155618 1

Organism: Mus musculus
Source: Enrichr library RNAseq Automatic GEO Signatures Mouse
Set type: genes differentially expressed between conditions of a GEO RNA-seq study

Up-regulated or higher (250):
2900026A02Rik Abcc4 Abcg2 Acp6 Adcy6 Adgra3 Adgrg1 Adgrg3 AI661453 Alpl Amotl1 Ank3 Arap1 Arl5c Armcx2 Armcx4 Atp1b1 Atp1b3 Bcl2 Bcl7a Bdh1 Bmal1 Ca13 Ca2 Ca3
Camk2d Carmil2 Cav2 Cd19 Cd47 Cd55 Cd84 Cd93 Cdkn2a Cep170b Cep85 Cerk Clgn Cnrip1 Col5a2 Colq Cpe Cplx2 Crip1 Crlf3 Ctla4 Cxxc5 Cybb Cysltr1 D630039A03Rik
D630045J12Rik Dbx1 Dck Dgka Dhx40 Dlx1 Dntt Dpp4 Drc7 Dusp6 Ebf1 Eef2k Efhd1 Eif1ad7 Endou Eng Enpep Epb41l4b Epsti1 Erg Esr1 Evl Ext1 Fam53b Fam78b
Frmd6 Gbp2 Gbp3 Gbp5 Gbp7 Gdf11 Gfra1 Gimap1 Gimap4 Gimap6 Gimap7 Gimap8 Gja1 Gm12250 GM20388 Gm43802 Gmfg Gnai1 Gnb4 Gng4 Grap2 Grb7 Grk2 H2-Q6 Hdac7
Hmgn3 Hopx Ica1 Ifi206 Ifi209 Ifitm1 Ifitm2 Ifnar1 Igf1 Igkc Ikzf3 Il16 Il2ra Il7r Impdh1 Inpp4b Inppl1 Ints10 Ipcef1 Irak1bp1 Irf4 Itga6 Elk3 Mpp1 Kirrel1
Klhl6 Lamb3 Lck Lef1 Lgals9 Lhfpl2 Lmo7 Man1a Map3k5 Mgat4b Mgst2 Mprip Mpzl2 Ms4a6b Mtcl1 Myb Myl10 Nlrc5 Nmrk1 Npas3 Nr1d2 Tec Osbpl1a Oxr1 Paip2
Papolg Pcdh11x Pcdh9 Pcmtd1 Pde2a Pde4b Pdzd2 Pik3cd Pik3cg Pim2 Pitpnm2 Pkd1l3 Plac8 Plcg1 Plod2 Plscr3 Plxna2 Pnp Pnp2 Ppp3cc Ppt1 Prkaa2 Prkcb Prkch Prnp
Ptp4a3 Rab43 Rag1 Rai1 Rasgrp2 Rcan2 Rcsd1 Repin1 Rfk Rgl1 Rgs2 Rgs8 Ripor2 Rnase12 Rnf150 Rnf157 Ros1 Rragd Rundc3b Scn4b Selenop Sell Sema6d Sh2d2a Sipa1
Slamf7 Slc2a9 Slc30a4 Slc43a1 Slfn2 Smtn Snn Socs2 Sox4 Sox6 Spata13 Srgn Ssc5d Stambpl1 Stat4 Stau2 Stxbp1 Stxbp5 Stxbp6 Syndig1l Sytl2 Tarbp1 Tenm4 Tes Tgtp2
Thra Tiam1 Tifa Tlnrd1 Tnfsf11 Tpm1 Trgc1 Trgc2 Trgc3 Trgv4 Trp53inp1 Tspan13 Tubb3 Txnrd3 Ube2j1 Uhrf2 Vat1l Vav3 Xlr4b Zfp386 Zfp52 Zfp53 Zfp617 Zfp760 Zfp961

Down-regulated or lower (250):
Sh2b2, Prdm9, Themis2, Cbfa2t3, Dse, Ccr2, Hck, Lactb, Ly86, Anxa1, Kctd12, Adam19, Kdm2b, Rtn1, Ctnnd2, Map4k5, Rassf4, Pea15a, 2510009E07Rik, Myo1f, Btla, Add3, Siglecg, Hps3, Qng1,
Plcl2, Cemip2, Adap1, Ccna2, Cnn3, Flna, St3gal5, Pmaip1, Edem1, Gpr183, Ccdc50, Capn2, Hvcn1, Tmem229b, Ampd3, Emp3, Ifitm3, Arid3a, Acadm, Lifr, Lsp1, Chst15, Slc15a3, Cd22, Emb,
Swap70, Hs3st2, Fth1, Nptn, Glipr1, Tmem108, Traf3, Samd9l, Vcl, Plch1, Luzp1, Hdac5, B3gnt5, Rnd3, Ppm1f, Lyn, Dtx4, Gaa, Ncf2, Atp1a3, Tspoap1, Rgs7bp, Zfp385a, Rnf141, Tnfrsf13c,
Pls3, Lmo2, Itprid2, Dusp5, Epb41l3, Galns, Nfkb1, Cgnl1, Ski, Nek6, Hexa, Mpeg1, Shisa8, Lpl, Atp6v0a1, Ppm1e, Scel, Tle5, App, Tfeb, Lgals3, Prdx3, Pik3ap1, Samhd1, Ckb,
Cd164, Gas7, Ptk2, Prkcd, Hbb-bh1, Cyria, Plxnb2, P2ry13, Ctsb, Prc1, Psmd4, Cd38, Efnb1, Gcm2, Nfil3, Plxnc1, Bank1, Klhl14, Gclm, Prr5, Sema5a, Septin10, Stx7, Inf2, Slc36a4,
Thbd, Septin11, Tnik, Slc39a8, Pdxk, Fstl1, Vrk1, Mapk14, Crisp1, Syde2, Adss1, Mmp14, Irag1, Klhl23, Erbb3, Actg1, Ctsc, Anxa5, Sik1, Slc44a2, Fads2, Gpr146, Ass1, Serpinb6b, Ifi30,
Pltp, Tlr7, Hhex, 5031439G07Rik, Enah, Ctsh, Nlrc4, S100a4, Ccl9, Ptpn6, Evi2a, Uchl1, Nfam1, Cited2, Wdr90, Ikzf1, Stom, Mgat4a, Prr13, Mfsd1, Wsb1, Sirpa, Pycard, S100a6, Sv2b,
Aldoa, Sbf2, Susd3, Rap1gap2, Stc2, Mpnd, Ugt1a7c, Ccnd1, Cd300ld, I830077J02Rik, Dennd3, Ggta1, Ptgir, Prex1, Naip2, Ighg2b, Plek, P2ry14, Depdc7, Ckap4, Ptprj, Syce2, Vangl2, Marchf1, Aco1,
Ftl1, Alox5ap, Kmo, Lat2, Tmed10, Arhgap5, Tbc1d16, Abcb4, Cfp, Map3k15, Ctbp2, Orai1, Pstpip2, Eeig2, Gm8113, Entrep2, Ctsz, Fut4, Slco3a1, Cd180, Card11, Ncf1, Rnf130, Satb1, Serpinf1,
Atp2b4, Klf2, Litaf, Rrbp1, Gsn, Cd99l2, Ptgs1, Serpinb1a, Rfc2, Adgrl1, Rgs3, Eps8, Padi2, Adgre5, Pkp3, Bin2, Ralgps2, Rps6ka1, Naip6, Tm7sf3, Ccne1, Cd36, Dynll2, Pik3r6, Vim

Study: GSE155618
